Organism: Homo sapiens
Source: Enrichr library LINCS L1000 Chem Pert Consensus Sigs
Set type: genes differentially expressed after treatment with a drug or compound
Resource: https://maayanlab.cloud/sigcom-lincs/#/Download

Up-regulated or higher (246):
AADAC ABAT ABLIM3 ACD ACKR3 ACSL1 ACTA1 ACTG2 ADAMTS5 AKAP12 AKR7A2 AKT3 ALDH1A3 ALDH3A1 ALDH4A1 ANGPT2 ANGPTL2 ANXA3 ASS1 ATG3 ATP1A2 AURKB AZU1 BLM BMI1
BRINP3 BTN3A1 C1R CA10 CACNA1A CAV1 CAV2 CAVIN1 CBR3 CCL4 CCL5 CCNF CDH6 CDK5RAP3 CERK CFD CHAC1 CHRDL1 CHST15 CKM CKMT2 CLIC3 CNN1 COL9A2 COMMD3
COQ8A CPS1 CRCT1 CRIP2 CRISPLD2 CRYAB CSRP2 CSRP3 CTBP2 CYP4F3 DACT1 DCHS1 DES DIO2 DIXDC1 DKK1 DNAJA3 EDNRA EGR1 EIF1AY ELF5 ENO3 EXOSC4 FABP7 FANCL
FERMT2 FHL1 FOXJ3 FSTL1 FXYD1 FZD10 G0S2 GABRP GALNT14 GALNT3 GAS1 GKN1 GNG11 GOLGA8H GSAP GTF3A GYG1 HLF HMGN3 HSPA1A HTRA1 ID4 IER2 IFRD2 IGFBP4
INHBB IRF1 ISL1 ISOC1 ITGA7 ITIH5 JCHAIN KANK2 KCNJ16 KCNK3 KCNMB1 KIT KLF11 KLHDC2 KLHL41 KLK5 KRT14 KRT19 KRT23 KRT7 KRT8 L1CAM LDB3 LGALS1 LGALS3BP
LMOD1 LYZ MAK16 MEIS2 MGST2 MPPED2 MSLN MT1E MT1F MT1H MT1M MT1X MTERF3 MXRA7 MYBPC1 MYL1 MYL2 MYO1F NEFH NELL1 NEUROD1 NFIB NKG7 NR2F1 NR3C1
NRCAM NUAK1 NUP37 NXN OGN ORM1 OXTR PAN2 PARP8 PCP4 PDE4DIP PDE8B PDLIM3 PDZD2 PDZRN4 PFAS PHLDA1 PKIA PKP4 PLAAT3 PLK2 PLN PLXNC1 PMM2 PNISR
PPP1R1A PPP1R3C PRIM1 PSCA PSMB9 PTGER4 PTH2R PUF60 PXDN PYGM RAP1GAP2 RAPGEF3 RARRES2 RASA1 RASIP1 RBPMS RNF167 RPIA RPS4Y1 RTN2 S100A6 S100A8 S100P SAMD4A SCG3
SCG5 SCRIB SCUBE2 SDC1 SERPINB2 SGCG SLC2A5 SLC39A14 SMPX SMTN SNX7 SOCS2 SORBS1 SORL1 SPOCK1 SRGN SSPN STC2 STK10 SUPV3L1 SV2B SYNM TAP1 TAX1BP3 TFAP2A
TGFB1I1 TIMP4 TJP2 TKTL1 TLE2 TNNC2 TNNI2 TNNT1 TRIP10 TTN TUFT1 UFM1 VCAM1 VRK2 WWC1 XYLT1 YME1L1 ZBED2 ZMYM2 ZNF423 ZNF652

Down-regulated or lower (244):
AK5, LCK, PSD3, PRKAR2B, RGCC, SELENOW, TOX3, KLF4, TXN, COL5A2, IARS2, NCK1, CD99, CD9, E2F2, SHB, SEC23A, RGL1, NRGN, IRF6, EPS8, CEACAM6, CHN2, IL7R, TCIM,
CDC42, ADM, CEBPD, YWHAB, AHR, GK, MRPS16, SUCLG2, CCL2, DHCR7, RIPOR2, FBXO21, CD27, COCH, TCL1A, GLRX3, CLNS1A, CCL19, P4HA1, ANKRD12, RGS10, RNASE6, ITK, CHST1, AIDA,
RPS8, PUDP, C4BPA, TREM1, TMEM14B, ZDHHC11, CASK, LY96, RAD23B, SLC27A2, NDUFB6, RAB9A, DSC3, BRD4, PEG3, OSBPL11, HOXB5, CEACAM5, UGT2B17, ACAT2, ZFP36L1, SHTN1, SGPP1, GPR183, MAGED1,
PRNP, CDC25B, GIMAP4, IMPA2, TLR4, AIM2, SYNGR2, HPGD, SFTPD, SPP1, ATP1A1, SERPINA5, IPO5, MMP12, CLN5, SERPINA3, DRC9, VCP, SGK1, CALML4, PRDX1, PCK2, CCR7, BPHL, IRF8,
SNX13, NEDD8, CTTN, MAOA, PRKCD, PLCXD1, SDC2, GNG5, AQP3, ECI2, ISG20, LUM, SPTSSA, ADAMDEC1, HLA-DQA1, BPIFA1, COL6A1, SNCAIP, E2F5, PRSS12, PSMD3, SQLE, SLC39A6, DUSP10, CPM,
ITM2C, LPXN, DCTN3, MS4A1, HOXB7, CCL13, CCR2, RNASE1, SERINC5, MYCBP, BAZ1A, ENO2, HOXB2, EMP1, SLC1A1, FCGBP, MYO1D, DMBT1, TPD52L1, KTN1, EPB41L2, HOXB6, SPON1, MAP7, MKNK1,
FUCA1, SCD, LSM5, SLIRP, CPB1, DSTN, ALCAM, TMBIM1, SLC39A8, COL1A2, DTX4, FN1, CTSH, ASPH, SFTPC, CR2, TFPI, CPD, CSTB, ARL6IP5, MREG, GSPT2, ETHE1, HIGD1A, GSTP1,
INSIG1, GDF15, DDIT4, ADAM28, CA2, CLCA1, LGALS4, ADAM9, ABLIM1, GRIA2, LRIG1, CYTIP, ADORA2B, BTG3, F2RL1, NR3C2, CD2, GPA33, PAPSS2, RAB11FIP1, RAB5C, SIAH2, COL1A1, MYO6, GIMAP5,
CISH, LRRC1, NDUFV2, F13A1, GSTA4, IGFBP2, CCL20, B4GALT4, RPL36, VDR, CD1C, MMP9, PERP, LRRC23, CHP1, PASK, HMGB3, TFRC, SELENOP, FADS2, OSBPL3, COXFA4, CA12, GASK1B, LEF1,
LAMP3, IFNGR1, PLEKHF2, GDE1, CD52, NT5E, LRRC31, SGMS1, JAG1, AHCYL2, RETREG1, TMEM230, ME2, CEACAM1, TWF2, CYFIP2, ALOX5AP, ETS2, OVGP1

Gene list: Sulfamonomethoxine
